Organism: Homo sapiens
Source: CM4AI KOLF21J CRISPRi Gene Perturbation Atlas, Harmonizome

Up-regulated genes (244):
ACYP2, AGGF1, AGR2, AKR1B15, ALAS2, ALLC, ANGPTL3, ANKRD12, ANXA10, ASIC2, ATP13A4, ATP13A5, B3GNT2, BAALC, BHLHE40, BMP1, BRIX1, C16orf54, C2orf78, C4BPA, C5AR2, CARNS1, CASP4, CATSPER1, CD274,
CD7, CELSR3, CES5A, CFAP36, CHRDL2, CHRNA6, CHST5, CIMAP1A, CIMAP1B, CIST1, CLCA1, CLDN5, CLDN9, CLEC19A, CLEC3A, CNBD1, COL6A5, COLEC11, COPZ2, CPED1, CROT, CRYBA1, CTAGE1, CXCL13, CYP2D6,
DCN, DEFB134, DMTF1, DNAH12, DNASE2B, DOK7, DRC5, DRD2, EFHC2, EIF2S3B, ERICH3, ERLIN1, ETHE1, EVC2, FAM9B, FGF11, FIBIN, FKBP1C, FNDC1, FOXE3, FYB1, GAL3ST2, GGTA1, GLOD5, GLUD2,
GNG14, GPR4, GPR52, GRIN3B, H3-7, HAS3, HECW2, HGFAC, HHATL, HLA-DOA, HTR1B, IER5L, IFNGR2, IFT27, IGF2BP3, IL1R1, IL36R, ISL1, JCAD, KANK1, KAT6B, KCNA2, KCNE4, KCNK3, KCNN4,
KDM6A, KIAA1755, KIAA1958, KLHDC8B, KLHL33, KLHL6, LCT, LILRB3, LOC107986837, LOC124906010, LPA, LPAR5, LPCAT1, LRRC31, LRRC63, LRRC74B, LRRC75B, LST1, LVRN, LY6G6F, LYPD5, MAG, MAPK8IP2, MAS1, MEI1,
MFAP5, MGAM, MILR1, MON1A, MROH1, MRPL47, MSX2, MT3, MVB12A, MYPN, NAPSA, NELL2, NLRP7, NLRP9, NMNAT2, NMUR2, NNAT, NOL9, NPAS4, NPHS2, NXNL2, OBSCN, OFD1, OR14A2, OR2F1,
OR2J2, OR51M1, OR52A5, OR6B1, P2RX3, PAGE2B, PAX5, PCDHGA4, PCDHGB2, PF4V1, PIGZ, PIH1D2, PITX1, PMP2, PMP22, PNMA3, PRB2, PRELID3A, PRKCZ, PTCRA, PTPN22, PTPN6, PTTG2, RAPGEF5, RBMXL2,
RGMB, RGS2, RNF224, RPEL1, RSPO3, RYBP, SAMD5, SBSN, SCARB2, SELP, SEMG1, SERPINA10, SERPIND1, SFTA2, SFXN3, SHROOM2, SLC2A4RG, SLC30A2, SLC30A4, SLC38A3, SLC52A1, SLC5A8, SMIM17, SPDEF, SPDYE6,
SPMIP11, SRD5A2, SRPX2, SULT1A4, SYNE3, TBX15, TEKT1, THBD, THOC2, TMED6, TMEM176A, TMEM229A, TMEM45B, TMEM72, TMIGD3, TNIK, TPTE2, TRIM46, TRPV3, TRPV6, TSPAN19, TTLL2, TUBB1, UBA7, UBE2U,
USP21, UST, UTP15, VGLL2, VILL, VMA12, VSIG10L2, VSTM2A, VTCN1, VWC2, WNT7B, YEATS4, YIPF7, ZAR1, ZFP42, ZMYND15, ZNF141, ZNF221, ZNF236

Silenced gene: ZNF251
